Gene set: CDK8 knockdown 96h HT29
Species: Homo sapiens
Database: Enrichr library L1000 Kinase and GPCR Perturbations
Set type: genes differentially expressed after knockdown, knockout, mutation or overexpression of the named gene
Resource: https://clue.io/

Up-regulated or higher (300):
ABHD6, ACTR3B, ACTR8, ADAMTSL2, AGAP2, AGRP, AIF1, ALPI, ANGEL1, ANKLE2, ANO10, AP5S1, ARFGAP3, ARFGEF2, ARHGEF15, ASAP1-IT1, ATG2B, ATG3, ATP1B3, ATXN3, AVP, BAAT, BEGAIN, BICRAL, BMP8A,
BOK, BRD7P3, BRF1, BRSK2, C11orf16, C2orf42, C5AR2, CACNB2, CBLB, CCNA1, CCT8L2, CCZ1, CD40LG, CDH15, CDH20, CDK13, CDX2, CEACAM3, CEP104, CFLAR, CHAT, CHPF2, CHRD, CHRNE, CINP,
CPSF4, CRYBA4, CXCL2, DAB1, DDX18, DDX51, DHDDS, DHODH, DHX34, DLGAP2, DLX6, DNAAF5, DNAJC1, DNAJC16, DYM, DYNLL1, E2F2, EBLN2, EDC3, EEF1A1, EHMT1, EIF2S1, EIF2S2, EIF4E2, ELAC2,
ELOC, EPS8L3, EXOSC2, EXOSC7, EXTL1, EXTL3, FAAP24, FAM110D, FAN1, FBXO22, FNDC8, FOXN1, FSCN3, FSTL4, G3BP1, GADD45GIP1, GAPDH, GFRA2, GIPR, GLP2R, GLYAT, GNL3, GPATCH1, GPATCH3, GPATCH8,
GPR137, GPR157, GPR171, GPR45, GRK1, GRK6, GUCA1B, GZMH, H2BC13, H4C8, H6PD, HCG9, HCRTR1, HEMK2, HMG20A, HNF4A, HR44, HTR5A, HYAL4, IBTK, ICAM4, IGHG1, IKZF4, IL17B, IL33R,
IL36RN, INPP4A, ITIH1, JAK3, KANSL3, KCNA2, KCNAB3, KCNC2, KCNH4, KCNJ5, KDM5A, KHK, KIF17, KLHL22, KLHL25, KLHL28, KLK13, KLRD1, LIM2, LINC01711, LINC02249, LOC100505870, LOC79999, LOC80054, LTBP2,
MAPK8IP2, MAT2A, MED12, MEGF8, MLH3, MLN, MPHOSPH10, MPIG6B, MPL, MRPL40, MRPL46, MRPS14, MTUS2, MYBBP1A, MYL5, NAA38, NAP1L2, NCOR2, NCR1, NCR2, NENF, NEU3, NEUROG3, NF1, NFIL3,
NFYC, NPEPL1, NR1I2, NR4A1, NUP133, OR1G1, OR2H2, OR52A1, OR7C1, OTUD3, P2RY10, P2RY4, PAX7, PBLD, PDE6A, PHAF1, PHYHIP, PIERCE1, PILRA, PIM2, PKIG, PMS2P3, PNMA3, PNN, POLR2J4,
POP7, PPFIA3, PPFIBP2, PRDM11, PRDM8, PRPF40A, PSMD9, PTCH2, PTGDR, PYHIN1, RAB22A, RAB35, RAE1, RAPSN, RBFA, RBM25, RBMXL2, RDH16, REPS1, RFX1, RGS12, RIMS1, RMND5A, RPL19, RPL23A,
RPL27, RPL37, RPL41, RPL6, RPL7A, RPS13, RPS15, RPS18, RPS23, RPS27, RPUSD2, RSU1, RTF2, SCN10A, SDHB, SETD3, SETDB1, SGCD, SH2B1, SH3BP1, SH3PXD2A, SHH, SHPK, SIK2, SLC16A10,
SLC24A2, SLC6A13, SLC6A7, SMG6, SSBP1, ST3GAL2, STK10, SURF1, SYT12, TAS2R7, TBC1D2B, TBXA2R, TEX13B, TLE6, TNFRSF9, TOMM70, TOP3A, TPSG1, TPT1, TRAP1, TRAPPC10, TRBC2, TRIM66, TRMT61A, TRMU,
TSPAN32, TTF1, UMPS, USP2, USP32, VPS13A, VWA7, WDR59, XPO6, YY2, ZBTB40, ZBTB7A, ZBTB7B, ZNF124, ZNF236, ZNF287, ZNF335, ZNF408, ZNF510, ZNF550, ZNF574, ZNF609, ZNF668, ZNF75D, ZXDB

Down-regulated or lower (300):
ABCD2, ADAM3A, ADAM5, ADCY1, ADGRV1, AFF4, AKIRIN2-AS1, AMELY, AMOT, AMT, ANKRD27, ANKRD36BP2, ANTXR1, ANXA2, AOC4P, AP5Z1, ARMCX4, ASMT, ATAD2, ATAD5, ATP5MC2, BCL9, BMP15, BNIP1, BPNT1,
BTN1A1, BTN2A2, BTNL2, CALCR, CASR, CAST, CCAR2, CCHCR1, CD37, CDC20, CDC5L, CDY1, CENPQ, CEP135, CERNA1, CERS4, CFAP46, CHEK1, CHRNA4, CLCA3P, CLDN9, CLSPN, CNTN5, CNTN6, COL4A3,
CPLX2, CRHR2, CYLC1, CYP2U1, DCLK2, DDR1-DT, DEFB126, DELEC1, DIAPH2-AS1, DMC1, DONSON, DRD3, DUOX1, ECE1, ECH1, EDDM3A, EGF, ELAC1, ENOPH1, ENTPD2, ERBB2, ERVMER34-1, EXOSC1, EXT1, F2RL3,
FAABTP, FAM13C, FAM186A, FAM90A1, FCGR1A, FLJ11292, FMO4, FOS, FOXN3, FRK, FXYD7, GBA3, GCM2, GDNF, GJA8, GLP1R, GLRA3, GMNN, GNA13, GRIN2B, GRM1, GRN, GTPBP10, HMG20B, HOMER2,
HOXA6, HS3ST3B1, ICMT, IFNA10, IFNA4, IFNA5, IFNA7, IFNA8, IL1A, IL21R, IL4, IMPG2, IQSEC2, ITGAE, ITGB5, JMJD6, KCNB2, KCNH6, KCNJ6, KCNV2, KIF24, KLRA1P, KRT32, KRT83, LAMB4,
LINC00472, LINC00474, LINC01587, LOC100093698, LOC100127886, LOC100131298, LOC100294145, LOC100507164, LOC1720, LOC257152, LOC51145, LOC57399, LOC647070, LRIT1, LSR, MAGEB3, MAGEB4, MAGEC3, MAGIX, MAP1S, MBL1P, MBNL2, MCF2L2, MED13, MGC13053,
MIOS, MMP27, MROH9, MS4A2, MTMR12, MTMR7, MYEF2, MYO7B, NDUFAF7, NFE2L1, NHLH2, NLRP3, NPHP1, NR2E3, NUDT7, ONECUT1, OPRM1, OR10H2, OR2B2, OR2W1, OR7E14P, OR7E24, OR7E87P, OTOR, OTUD7B,
P2RX3, PAQR5, PBOV1, PCDH11X, PCDHB11, PCDHB8, PCDHGB6, PCYT1B, PDE6C, PDGFB, PKMYT1, PLS1, POU6F2, PPEF2, PPIAL4A, PPP1CB, PPP1R3A, PPP2R5E, PPY2P, PRIM2, PRKACG, PRKN, PSMD2, PTK2, PTPN1,
PTTG2, PURG, PVT1, RAB7A, RAB9BP1, RAD21L1, RAD51B, RARS2, RBBP8, RBM12B-AS1, RFPL1, RGCC, RGS7, RHO, RNF17, RNF185, RNLS, RNMT, RPL26, RPS29, RPS3A, RRP1B, RTN4, S100A1, S100A6,
SCAND2P, SCN11A, SDC1, SDF4, SEMG2, SHANK2, SLC19A4P, SLC25A17, SLC25A30, SLC27A6, SLC35A1, SLC35B1, SLC5A4, SLC5A6, SLCO1A2, SMARCD1, SMC4, SMIM14, SMIM2, SMNDC1, SOX14, SOX30, SP2, SPACA1, SPAM1,
SPATA1, SPATA31C2, SPATS2, SPDEF, SPRY4, SSTR5, ST7L, STAM2, SUZ12, TAAR3P, TACR1, TARBP2, TAT, TBC1D10B, TBC1D29P, TBR1, TCP10L3, TDRKH, TESPA1, TEX12, TEX15, THAP3, TIA1, TLX2, TMEM40,
TNFRSF21, TNP2, TOPBP1, TP53AIP1, TRIM48, TRPC3, TRPC5, TSBP1, TUB, UBA5, UBA6, USH2A, USP22, VHL, VN1R1, VSIG10, WNT8B, XAB2, ZFR2, ZKSCAN8, ZNF157, ZNF208, ZNF221, ZNF442, ZNF770
